LJP009 HEPG2 24H-KIN001-127-3.33
Homo sapiens, Enrichr library LINCS L1000 Chem Pert

Set type: genes differentially expressed after treatment with a drug or compound
Resource: https://clue.io/

Up-regulated or higher (46):
- LAPTM4B (lysosomal protein transmembrane 4 beta)
- GLS (glutaminase)
- MAP1B (microtubule associated protein 1B)
- HMGCS1 (3-hydroxy-3-methylglutaryl-CoA synthase 1)
- LSS (lanosterol synthase)
- FDPS (farnesyl diphosphate synthase)
- HACD1 (3-hydroxyacyl-CoA dehydratase 1)
- SCD (stearoyl-CoA desaturase)
- CXCL8 (C-X-C motif chemokine ligand 8)
- CDKN1C (cyclin dependent kinase inhibitor 1C)
- ERBB3 (erb-b2 receptor tyrosine kinase 3)
- DHCR7 (7-dehydrocholesterol reductase)
- MAGED1 (MAGE family member D1)
- IDI1 (isopentenyl-diphosphate delta isomerase 1)
- DHCR24 (24-dehydrocholesterol reductase)
- MARCKSL1 (MARCKS like 1)
- LGALS3BP (galectin 3 binding protein)
- CYFIP2 (cytoplasmic FMR1 interacting protein 2)
- MSMO1 (methylsterol monooxygenase 1)
- SIRT3 (sirtuin 3)
- ME1 (malic enzyme 1)
- GRIA2 (glutamate ionotropic receptor AMPA type subunit 2)
- LDHB (lactate dehydrogenase B)
- TGM2 (transglutaminase 2)
- ADCY1 (adenylate cyclase 1)
- QPRT (quinolinate phosphoribosyltransferase)
- ALDOC (aldolase, fructose-bisphosphate C)
- AKR1C2 (aldo-keto reductase family 1 member C2)
- DBN1 (drebrin 1)
- RGS10 (regulator of G protein signaling 10)
- HDGFL3 (HDGF like 3)
- BAX (BCL2 associated X, apoptosis regulator)
- EBP (EBP cholestenol delta-isomerase)
- IFITM2 (interferon induced transmembrane protein 2)
- NSDHL (NAD(P) dependent 3-beta-hydroxysteroid dehydrogenase NSDHL)
- AKR1B1 (aldo-keto reductase family 1 member B)
- HPGD (15-hydroxyprostaglandin dehydrogenase)
- APBA2 (amyloid beta precursor protein binding family A member 2)
- SRGN (serglycin)
- FADS1 (fatty acid desaturase 1)
- MT1M (metallothionein 1M)
- PHKA1 (phosphorylase kinase regulatory subunit alpha 1)
- TM7SF2 (transmembrane 7 superfamily member 2)
- FAM171A1 (family with sequence similarity 171 member A1)
- TNFAIP3 (TNF alpha induced protein 3)
- INHBA (inhibin subunit beta A)

Down-regulated or lower (41):
- FGL2 (fibrinogen like 2)
- SPDEF (SAM pointed domain containing ETS transcription factor)
- PLK2 (polo like kinase 2)
- TRIP13 (thyroid hormone receptor interactor 13)
- RRM2 (ribonucleotide reductase regulatory subunit M2)
- NEAT1 (nuclear paraspeckle assembly transcript 1)
- DRC9 (dynein regulatory complex subunit 9)
- CD36 (CD36 molecule (CD36 blood group))
- FKSG49 (hepatocellular carcinoma-associated antigen HCA25b)
- COL4A6 (collagen type IV alpha 6 chain)
- DHRS2 (dehydrogenase/reductase 2)
- CADM1 (cell adhesion molecule 1)
- ACTG2 (actin gamma 2, smooth muscle)
- TENT5A (terminal nucleotidyltransferase 5A)
- F13A1 (coagulation factor XIII A chain)
- GBP1 (guanylate binding protein 1)
- PLA2G2A (phospholipase A2 group IIA)
- CD24 (CD24 molecule)
- CAPRIN2 (caprin family member 2)
- CPE (carboxypeptidase E)
- COL3A1 (collagen type III alpha 1 chain)
- AXIN1 (axin 1)
- PBX3 (PBX homeobox 3)
- RCAN2 (regulator of calcineurin 2)
- NMU (neuromedin U)
- CAST (calpastatin)
- EGR2 (early growth response 2)
- TENT4A (terminal nucleotidyltransferase 4A)
- MAGEA3 (MAGE family member A3)
- MAGEA6 (MAGE family member A6)
- EREG (epiregulin)
- ZNF395 (zinc finger protein 395)
- EXOSC4 (exosome component 4)
- SNAI2 (snail family transcriptional repressor 2)
- TCTN1 (tectonic family member 1)
- CSTA (cystatin A)
- RND3 (Rho family GTPase 3)
- PRDX2 (peroxiredoxin 2)
- PCSK1 (proprotein convertase subtilisin/kexin type 1)
- EIF4A1 (eukaryotic translation initiation factor 4A1)
- TGFBI (transforming growth factor beta induced)
